CPC004 VCAP 6H-nicergoline-10.0
Homo sapiens, Enrichr library LINCS L1000 Chem Pert

Set type: genes differentially expressed after treatment with a drug or compound
Resource: https://clue.io/

Up-regulated or higher (38):
AKR1C1 APOE ARHGAP28 ARHGAP35 ASAP3 ASMT BABAM2 BATF BAX BCAT1 BNIP3L CA12 CACYBP CD84 CDK10 CDK2 CHMP2B CIZ1 CLTA CPNE1 CTTN CYP2A7 DEPDC5 DNAJC9 DSG2
ECEL1 EIF3G GLP1R GNB5 HRH3 IGFBP1 MSH6 NAXD NOTCH1 NTRK2 OLFML2B SPP1 TNFRSF4

Down-regulated or lower (37):
- AASS (aminoadipate-semialdehyde synthase)
- ABHD2 (abhydrolase domain containing 2, acylglycerol lipase)
- ADAM17 (ADAM metallopeptidase domain 17)
- ADRA1A (adrenoceptor alpha 1A)
- AHCYL2 (adenosylhomocysteinase like 2)
- BLOC1S1 (biogenesis of lysosomal organelles complex 1 subunit 1)
- BMAL1 (basic helix-loop-helix ARNT like 1)
- BRAP (BRCA1 associated protein)
- BRD3OS (BRD3 opposite strand)
- CDC16 (cell division cycle 16)
- COPS7B (COP9 signalosome subunit 7B)
- CRB1 (crumbs cell polarity complex component 1)
- CYLD (CYLD lysine 63 deubiquitinase)
- DNMT1 (DNA methyltransferase 1)
- FAM120A (family with sequence similarity 120 member A)
- FAM131B (family with sequence similarity 131 member B)
- HESX1 (HESX homeobox 1)
- IFNA14 (interferon alpha 14)
- IL16 (interleukin 16)
- KAZN (kazrin, periplakin interacting protein)
- KCNJ5 (potassium inwardly rectifying channel subfamily J member 5)
- KRT10 (keratin 10)
- L1CAM (L1 cell adhesion molecule)
- LOC100170939
- MLEC (malectin)
- NOC2L (NOC2 like nucleolar associated transcriptional repressor)
- NRF1 (nuclear respiratory factor 1)
- PIP4K2A (phosphatidylinositol-5-phosphate 4-kinase type 2 alpha)
- PPFIBP2 (PPFIB scaffold protein 2)
- PPIA (peptidylprolyl isomerase A)
- RASA1 (RAS p21 protein activator 1)
- RPAP1 (RNA polymerase II associated protein 1)
- SMYD3 (SET and MYND domain containing 3)
- TBC1D1 (TBC1 domain family member 1)
- WASF3 (WASP family member 3)
- WASHC3 (WASH complex subunit 3)
- WNT7A (Wnt family member 7A)
